# CPC010 HEPG2 6H-BRD-K94580036-10.0

Organism: Homo sapiens
Source: Enrichr library LINCS L1000 Chem Pert
Set type: genes differentially expressed after treatment with a drug or compound
Resource: https://clue.io/

Up-regulated or higher (90):
- CANX (calnexin)
- NRTN (neurturin)
- SFRP1 (secreted frizzled related protein 1)
- ATP6V0A4 (ATPase H+ transporting V0 subunit a4)
- KCTD13 (potassium channel tetramerization domain containing 13)
- ITGA2B (integrin subunit alpha 2b)
- FRZB (frizzled related protein)
- BAIAP3 (BAI1 associated protein 3)
- FJX1 (four-jointed box kinase 1)
- NCR1 (natural cytotoxicity triggering receptor 1)
- AOX1 (aldehyde oxidase 1)
- INVS (inversin)
- TALDO1 (transaldolase 1)
- TSKU (tsukushi, small leucine rich proteoglycan)
- DYRK1B (dual specificity tyrosine phosphorylation regulated kinase 1B)
- ADM (adrenomedullin)
- CHMP3 (charged multivesicular body protein 3)
- AP1S1 (adaptor related protein complex 1 subunit sigma 1)
- IL6ST (interleukin 6 cytokine family signal transducer)
- CHML (CHM like Rab escort protein)
- MAPK1IP1L (mitogen-activated protein kinase 1 interacting protein 1 like)
- ABR (ABR activator of RhoGEF and GTPase)
- OGT (O-linked N-acetylglucosamine (GlcNAc) transferase)
- AFF1 (ALF transcription elongation factor 1)
- MAB21L1 (mab-21 like 1)
- VAMP1 (vesicle associated membrane protein 1)
- EPAS1 (endothelial PAS domain protein 1)
- COA3 (cytochrome c oxidase assembly factor 3)
- INTS9 (integrator complex subunit 9)
- ARIH1 (ariadne RBR E3 ubiquitin protein ligase 1)
- LOC145678
- GP2 (glycoprotein 2)
- ABCC5 (ATP binding cassette subfamily C member 5)
- OR10J1 (olfactory receptor family 10 subfamily J member 1)
- HUS1 (HUS1 checkpoint clamp component)
- KCND3 (potassium voltage-gated channel subfamily D member 3)
- TAF6 (TATA-box binding protein associated factor 6)
- ACTL7A (actin like 7A)
- SLC14A2 (solute carrier family 14 member 2)
- MIF (macrophage migration inhibitory factor)
- BCKDHB (branched chain keto acid dehydrogenase E1 subunit beta)
- TBC1D1 (TBC1 domain family member 1)
- DMWD (DM1 locus, WD repeat containing)
- ABHD6 (abhydrolase domain containing 6, acylglycerol lipase)
- LOC100508797
- MAP3K11 (mitogen-activated protein kinase kinase kinase 11)
- PTPRO (protein tyrosine phosphatase receptor type O)
- ALDH9A1 (aldehyde dehydrogenase 9 family member A1)
- AAK1 (AP2 associated kinase 1)
- COMMD8 (COMM domain containing 8)
- ANK2 (ankyrin 2)
- PPP1R14B (protein phosphatase 1 regulatory inhibitor subunit 14B)
- NPAS2 (neuronal PAS domain protein 2)
- LAMP1 (lysosome associated membrane protein 1)
- LDAH (lipid droplet associated hydrolase)
- SMYD3 (SET and MYND domain containing 3)
- TF (transferrin)
- B4GALT7 (beta-1,4-galactosyltransferase 7)
- TDRD3 (tudor domain containing 3)
- ADAM17 (ADAM metallopeptidase domain 17)
- APBA1 (amyloid beta precursor protein binding family A member 1)
- MTMR1 (myotubularin related protein 1)
- MLEC (malectin)
- GJB5 (gap junction protein beta 5)
- CLCNKB (chloride voltage-gated channel Kb)
- TEAD3 (TEA domain transcription factor 3)
- MGRN1 (mahogunin ring finger 1)
- KAZALD1 (Kazal type serine peptidase inhibitor domain 1)
- DKK3 (dickkopf Wnt signaling pathway inhibitor 3)
- CLCA2 (chloride channel accessory 2)
- CCNC (cyclin C)
- ZNF83 (zinc finger protein 83)
- ABCD3 (ATP binding cassette subfamily D member 3)
- PSD4 (pleckstrin and Sec7 domain containing 4)
- CCNB1 (cyclin B1)
- MARS1 (methionyl-tRNA synthetase 1)
- CLDN15 (claudin 15)
- WASHC3 (WASH complex subunit 3)
- LIMCH1 (LIM and calponin homology domains 1)
- EPOR (erythropoietin receptor)
- KHDRBS1 (KH RNA binding domain containing, signal transduction associated 1)
- ALDH4A1 (aldehyde dehydrogenase 4 family member A1)
- BCL10 (BCL10 immune signaling adaptor)
- ITGB1BP1 (integrin subunit beta 1 binding protein 1)
- LTBR (lymphotoxin beta receptor)
- OR1D2 (olfactory receptor family 1 subfamily D member 2)
- KCNN4 (potassium calcium-activated channel subfamily N member 4)
- BMP10 (bone morphogenetic protein 10)
- FSD1 (fibronectin type III and SPRY domain containing 1)
- DNMT1 (DNA methyltransferase 1)

Down-regulated or lower (48):
ATF4 ADCY2 GATA3 RNH1 ACTG1 CEBPE GYG2 NPM1 EOLA2 TMEM161A FAM114A2 CPNE6 API5 BGN CPS1-IT1 ABHD2 B3GALT2 CAPRIN1 NCK2 APEH CLIC1 GNAS PSMA7 RAB11FIP2 APC2
KLC2 CENPN ACADL FEV CHPF2 ARPC4 APOL5 ABHD5 CEP135 ATRX IFNA2 DHRS12 ADRA1A BTNL2 ASF1B BAZ2A CD86 ATXN7L1 IL13RA1 RENBP FAM234B AKAP13 DBH
